BRD-K59475795
Homo sapiens, Harmonizome dataset LINCS L1000 CMAP Chemical Perturbation Consensus Signatures

Set type: small molecule perturbation
Association: gene-small molecule associations by differential expression of gene following small molecule perturbation
Measurement: gene expression by L1000 assay

Increased expression (13):
RPA3, GARRE1, ABCA2, NR1H2, TTN, PPP1R16B, CLDN7, TCTN1, TIMELESS, ALDOA, ANKEF1, KDM6A, DCUN1D4

Decreased expression (25):
- MAT2A (methionine adenosyltransferase 2A)
- TLR4 (toll like receptor 4)
- STAT5B (signal transducer and activator of transcription 5B)
- ZW10 (zw10 kinetochore protein)
- QPCT (glutaminyl-peptide cyclotransferase)
- RPRM (reprimo, TP53 dependent G2 arrest mediator homolog)
- GSTZ1 (glutathione S-transferase zeta 1)
- PAEP (progestagen associated endometrial protein)
- RPL4 (ribosomal protein L4)
- C11orf71 (chromosome 11 open reading frame 71)
- SLC3A1 (solute carrier family 3 member 1)
- TYR (tyrosinase)
- FLVCR2 (FLVCR choline and putative heme transporter 2)
- DNAJB6 (DnaJ heat shock protein family (Hsp40) member B6)
- OXTR (oxytocin receptor)
- TLR8 (toll like receptor 8)
- GPR19 (G protein-coupled receptor 19)
- ALDH1A2 (aldehyde dehydrogenase 1 family member A2)
- ACTR8 (actin related protein 8)
- DDX11 (DEAD/H-box helicase 11)
- MASP1 (MBL associated serine protease 1)
- RPL12 (ribosomal protein L12)
- PLA2G4A (phospholipase A2 group IVA)
- MRPS2 (mitochondrial ribosomal protein S2)
- ASIC4 (acid sensing ion channel subunit family member 4)
